Organism: Homo sapiens
Source: Harmonizome dataset NIBR DRUG-seq U2OS MoA Box Gene Expression Profiles
Set type: drug perturbation
Association: gene-drug perturbation associations by differential expression of gene following drug perturbation
Measurement: gene expression by RNA-seq

Increased expression (48):
- ID1 (inhibitor of DNA binding 1)
- CCT7 (chaperonin containing TCP1 subunit 7)
- DHPS (deoxyhypusine synthase)
- ID3 (inhibitor of DNA binding 3)
- CCDC85B (coiled-coil domain containing 85B)
- TSPAN4 (tetraspanin 4)
- ABHD14B (abhydrolase domain containing 14B)
- POP7 (POP7 ribonuclease P/MRP subunit)
- COX8A (cytochrome c oxidase subunit 8A)
- MAPKAPK3 (MAPK activated protein kinase 3)
- PIKFYVE (phosphoinositide kinase, FYVE-type zinc finger containing)
- CENPM (centromere protein M)
- POLR2L (RNA polymerase II, I and III subunit L)
- CCNI (cyclin I)
- SDC4 (syndecan 4)
- LOC112694756 (uncharaterized LOC112694756)
- LSM7 (LSM7 homolog, U6 small nuclear RNA and mRNA degradation associated)
- SCAND1 (SCAN domain containing 1)
- GSTM4 (glutathione S-transferase mu 4)
- RPL35 (ribosomal protein L35)
- DAD1 (defender against cell death 1)
- ATAD3A (ATPase family AAA domain containing 3A)
- C19orf33 (chromosome 19 open reading frame 33)
- SNRPB (small nuclear ribonucleoprotein polypeptides B and B1)
- PHPT1 (phosphohistidine phosphatase 1)
- EIF5AL1 (eukaryotic translation initiation factor 5A like 1)
- UBE2C (ubiquitin conjugating enzyme E2 C)
- CTSL (cathepsin L)
- VIM (vimentin)
- LTBR (lymphotoxin beta receptor)
- FUOM (fucose mutarotase)
- HAGHL (hydroxyacylglutathione hydrolase like)
- SURF1 (SURF1 cytochrome c oxidase assembly factor)
- RPS29 (ribosomal protein S29)
- REEP6 (receptor accessory protein 6)
- SNX8 (sorting nexin 8)
- PRDX2 (peroxiredoxin 2)
- EFHD2 (EF-hand domain family member D2)
- MGST2 (microsomal glutathione S-transferase 2)
- STK11IP (serine/threonine kinase 11 interacting protein)
- ROMO1 (reactive oxygen species modulator 1)
- NTHL1 (nth like DNA glycosylase 1)
- DPM3 (dolichyl-phosphate mannosyltransferase subunit 3, regulatory)
- NDUFB10 (NADH:ubiquinone oxidoreductase subunit B10)
- TNNT1 (troponin T1, slow skeletal type)
- NONO (non-POU domain containing octamer binding)
- LAMTOR4 (late endosomal/lysosomal adaptor, MAPK and MTOR activator 4)
- SRMS (src-related kinase lacking C-terminal regulatory tyrosine and N-terminal myristylation sites)

Decreased expression (90):
PMEPA1 CLPTM1L TPM1 SERPINE1 AMIGO2 SLC12A7 TGFBI OGFRL1 ADGRG1 MFAP2 LMCD1 C5orf46 WNT11 MYEOV HPS4 FRMD6 RAB40B VHL SRRD KRT75 LOC102724023 PSORS1C1 RAB11FIP4 SCX ANXA8L1
IER3 MSANTD3 TOP2B SBDS MARCKSL1 DNAJB2 LDLRAD4 RNF135 CREB3L1 CCN2 MIMS2 BIRC7 TGM2 GALNT14 ACTG1 WDHD1 METRNL ZNF71 IREB2 MAPK6 GADD45B FOXD1 KDM4A HRNR NME7
AGTPBP1 MOSMO CNN3 SH3PXD2A RDX PTPN11 TCF12 BRIP1 NPLOC4 ZNF384 PSD3 COL1A1 BSDC1 ZNF260 UBE2E3 MAPK9 IMMT GABARAPL2 LRRC28 ESCO2 FEM1C GLS2 GABARAPL1 OARD1 TMEM184B
ZSCAN29 RFLNB RHOB TPD52 BCL11A GADD45A DNAJB11 LRBA DNAJC14 MTREX PCYT1A SPIN3 VASH1 CCDC90B AHI1

Gene set: AA-86-YV75_0.1uM
Dose=0.1uM, SD-208, TbetaR-I) Inhibitors;Activin Receptor Like Kinase 5 (ALK5 targeting TGFBR1 (Novartis, 10316032)
Link: https://pubchem.ncbi.nlm.nih.gov/compound/10316032
